(+/-)-catechin-3012
Homo sapiens, Harmonizome dataset CMAP Signatures of Differentially Expressed Genes for Small Molecules

Set type: small molecule perturbation
Association: gene-small molecule associations by differential expression of gene following small molecule perturbation
Measurement: gene expression by microarray

Increased expression (97):
- PDX1 (pancreatic and duodenal homeobox 1)
- KIF1A (kinesin family member 1A)
- BCL2L1 (BCL2 like 1)
- TDRD12 (tudor domain containing 12)
- NBR2 (neighbor of BRCA1 lncRNA 2)
- MS4A4A (membrane spanning 4-domains A4A)
- DCC (DCC netrin 1 receptor)
- SLC5A2 (solute carrier family 5 member 2)
- NIPAL3 (NIPA like domain containing 3)
- KCNQ4 (potassium voltage-gated channel subfamily Q member 4)
- NPPA (natriuretic peptide A)
- CPN2 (carboxypeptidase N subunit 2)
- TRPS1 (transcriptional repressor GATA binding 1)
- SYN3 (synapsin III)
- TRIM45 (tripartite motif containing 45)
- TPM2 (tropomyosin 2)
- HTR5A (5-hydroxytryptamine receptor 5A)
- TAPT1 (transmembrane anterior posterior transformation 1)
- CD58 (CD58 molecule)
- POU5F1P4 (POU class 5 homeobox 1 pseudogene 4)
- PVR (PVR cell adhesion molecule)
- INPP5K (inositol polyphosphate-5-phosphatase K)
- UGT2B17 (UDP glucuronosyltransferase family 2 member B17)
- NPPC (natriuretic peptide C)
- EXOG (exo/endonuclease G)
- SPTLC2 (serine palmitoyltransferase long chain base subunit 2)
- SPOCK3 (SPARC (osteonectin), cwcv and kazal like domains proteoglycan 3)
- RTL8A (retrotransposon Gag like 8A)
- FDPS (farnesyl diphosphate synthase)
- GLI2 (GLI family zinc finger 2)
- FBP1 (fructose-bisphosphatase 1)
- SLC12A8 (solute carrier family 12 member 8)
- CREB3L1 (cAMP responsive element binding protein 3 like 1)
- CHST8 (carbohydrate sulfotransferase 8)
- APLP2 (amyloid beta precursor like protein 2)
- CMAHP (cytidine monophospho-N-acetylneuraminic acid hydroxylase, pseudogene)
- GSPT1 (G1 to S phase transition 1)
- SPARCL1 (SPARC like 1)
- LOC1720
- CRYBB1 (crystallin beta B1)
- IL4 (interleukin 4)
- PDE4B (phosphodiesterase 4B)
- BMP7 (bone morphogenetic protein 7)
- CHMP6 (charged multivesicular body protein 6)
- SSH3 (slingshot protein phosphatase 3)
- HERC4 (HECT and RLD domain containing E3 ubiquitin protein ligase 4)
- MX1 (MX dynamin like GTPase 1)
- IBSP (integrin binding sialoprotein)
- CRAT (carnitine O-acetyltransferase)
- ARHGEF26 (Rho guanine nucleotide exchange factor 26)
- CDH10 (cadherin 10)
- MINK1 (misshapen like kinase 1)
- GJA8 (gap junction protein alpha 8)
- FCMR (Fc mu receptor)
- TSC2 (TSC complex subunit 2)
- MARCKS (myristoylated alanine rich protein kinase C substrate)
- MYLK (myosin light chain kinase)
- NPVF (neuropeptide VF precursor)
- ST8SIA4 (ST8 alpha-N-acetyl-neuraminide alpha-2,8-sialyltransferase 4)
- GRM4 (glutamate metabotropic receptor 4)
- ZNF783 (zinc finger protein 783)
- COMMD4 (COMM domain containing 4)
- ST8SIA3 (ST8 alpha-N-acetyl-neuraminide alpha-2,8-sialyltransferase 3)
- MRPS12 (mitochondrial ribosomal protein S12)
- ACOX2 (acyl-CoA oxidase 2)
- CALD1 (caldesmon 1)
- SSBP2 (single stranded DNA binding protein 2)
- LILRA1 (leukocyte immunoglobulin like receptor A1)
- PAX2 (paired box 2)
- IGHG1 (immunoglobulin heavy constant gamma 1 (G1m marker))
- MAP2 (microtubule associated protein 2)
- DLG4 (discs large MAGUK scaffold protein 4)
- RAB11B (RAB11B, member RAS oncogene family)
- PAPPA (pappalysin 1)
- XCL1 (X-C motif chemokine ligand 1)
- TRPC7 (transient receptor potential cation channel subfamily C member 7)
- BIRC7 (baculoviral IAP repeat containing 7)
- ITGA3 (integrin subunit alpha 3)
- ADCK2 (aarF domain containing kinase 2)
- AXIN1 (axin 1)
- ONECUT2 (one cut homeobox 2)
- CD7 (CD7 molecule)
- SGPL1 (sphingosine-1-phosphate lyase 1)
- KHK (ketohexokinase)
- LZTS1 (leucine zipper tumor suppressor 1)
- ELK3 (ETS transcription factor ELK3)
- ATP9A (ATPase phospholipid transporting 9A)
- CNKSR2 (connector enhancer of kinase suppressor of Ras 2)
- TLX3 (T cell leukemia homeobox 3)
- ACTA2 (actin alpha 2, smooth muscle)
- GAS6 (growth arrest specific 6)
- AKAP6 (A-kinase anchoring protein 6)
- WWTR1 (WW domain containing transcription regulator 1)
- COL5A1 (collagen type V alpha 1 chain)
- ABHD8 (abhydrolase domain containing 8)
- NPR1 (natriuretic peptide receptor 1)
- ARAP1 (ArfGAP with RhoGAP domain, ankyrin repeat and PH domain 1)

Decreased expression (100):
TAGLN, RPL23AP32, KLK11, SLC25A10, MYO15A, HDAC7, FCGR1A, SIGLEC15, PCK1, MYBL1, IFT81, PECR, ATP8B2, QSER1, PAK1, CYP2W1, HOXA2, RNF31, TFDP3, RANBP17, PBOV1, TRAF1, ZNF415, C6orf47, PADI2,
USB1, MAPKBP1, RBFOX1, SCRT1, PLEKHS1, CEP15, LZTR1, RAB17, OSBP2, VEGFB, ZNF675, SPTBN5, SCN5A, H3C11, COPG2IT1, CASS4, PLCB3, LHX2, ABCG2, IFNA14, PRO2964, THRAP3, HAMP, MYH4, IFT70A,
CNTLN, MYBPC1, GEM, C11orf68, GBP2, USP27X, COL19A1, RBM12B-AS1, KCNK12, GABRA4, JAM3, GUCA2A, TUBA3C, FBXO40, BHMT2, DAGLA, RAP1GAP2, CCDC88C, UNC13A, OVGP1, SLC9A2, AGPAT4, CCDC71, PARP12, PYGB,
JHY, CAPN5, POM121, HOXD10, SLC35F6, CLEC10A, SMR3A, PFN2, CST1, EPX, YPEL1, SYCP2, HOXC8, IFT140, TSBP1, MRM1, PHKG1, ACTR8, ZNF747, PCDHGB6, TENT5C, LTA, ABL2, ENO3, HOXA6
